Set: ZFP69
Species: Homo sapiens
Database: Harmonizome dataset CM4AI KOLF21J CRISPRi Gene Perturbation Atlas
Description: ZFP69 zinc finger protein (NCBI Entrez Gene Database, 339559)
Set type: gene perturbation
Association: gene-gene perturbation associations by differential expression of gene A following perturbation of gene B
Measurement: gene expression by RNA-seq

Increased expression (236):
GJB6, TRPV3, KRTAP13-4, NPFFR1, RSPH6A, SLC2A5, ARHGAP30, FCGR2A, S100Z, NANOS3, POTEI, MUC6, SPNS3, TTC16, CD163, MILR1, ADAMTSL2, BCO1, SLC5A8, GNRHR, PLA2G2C, PLEKHG7, CCDC83, CPLX4, PCDH8,
GSTT2, MR1, STAM2, AKAP14, SLC46A3, KLRK1, PLIN1, SPINK6, OR52A5, OR51A7, TBX15, TNFSF15, NANOS2, MAGED4, CX3CR1, MUC22, SPACA4, CRYGA, PRDM13, MYO16, CPHXL2, SLC39A2, GPR26, APLN, WT1,
GJB3, LRRC53, MUC5B, KCNJ9, MBD3L3, FETUB, SP6, NAPSA, LITAFD, PLG, PTH1R, GBP6, GPR33, PNLIPRP3, FMOD, MLN, PRDM7, OR13H1, SELP, EIF2S3B, DNAI7, LOC124903372, CTXND1, CALHM4, LY6L,
PEAK3, ACP4, VXN, SPATA46, CCN5, ABCB11, NPIPB8, CD79A, CLDN9, RAB44, ATP13A4, FPR2, SLC22A10, HNF4A, GPR4, FOXL1, GZMM, LYLDT1, NPFF, ZAR1L, FAM131C, SAMD11, IL1R2, BLNK, CLEC17A,
PGLYRP2, SBSN, CCR3, LY86, THEMIS, CARD9, ARR3, KLF2, WFDC5, SPATA4, SLC6A13, NUPR1, WNT7B, VWA3B, IL40, TCEA3, CNTF, IFI16, OR1B1, LMOD2, LRRC32, HGFAC, CABP7, PCDHGB5, PCDHGB2,
TMEM132E, MS4A7, ZFP92, HMGB4, SLC25A31, NKX6-2, KCNA7, DRC1, GOLGA8K, GOLGA8R, OR52N4, CFI, TMPPE, CD27, VAX2, ASTL, ITGB7, ANKRD55, PIP, PRSS37, PRSS33, IP6K3, PSG9, PHOX2A, NUTM2F,
KIAA1755, CHAT, LOXL4, SERPINC1, GPRC5D, FGF6, FOXP3, FGF9, PF4V1, ACADL, NR2F1, PITX3, LVRN, IGFN1, SPON2, HRG, NR4A3, CD34, KRTAP5-2, AOC3, MOGAT3, SPTBN5, LDLRAD3, LMNB2, SLC5A11,
OPN3, TPM2, MEF2D, SAMD15, SPMIP8, FAAP24, MINAR2, SLCO2B1, CDH10, RASSF9, PCDHAC1, ENKUR, RXFP1, SLC9C1, RNF25, PRR12, PCSK9, ARL6, MINPP1, ADAMTS6, NFATC3, FSBP, DMAC1, USP39, SERTAD4,
ZNF217, MICAL3, TMEM171, ERV3-1-ZNF117, ZNF423, ZNF730, PRORP, C1orf226, ALDH3A1, GNL3, SDHAF4, KLK7, ADAM20, KCNH7, RHOQ, RRP36, BEND4, COL2A1, ZNF598, TBL3, SEMA4G, GHR, ALOX5, PPT2, YPEL1,
TICAM2, ZDHHC21, SCAND1, ZNF563, GOLGA3, TP53, PSMD14, WDR7, KISS1R, RBFOX2, DGKK

Decreased expression (80):
CNTFR, ZNF404, NLRP14, SCRG1, TMEM150B, LRRC56, MTTP, POU3F2, PIK3C2G, SLC22A13, GPRC5A, GNAT2, TSHR, SLC39A5, ERICH6, TNFSF9, ALX4, H4C14, THSD8, ADAP2, PFN4, UBXN10, PRSS50, SCART1, PTPRQ,
HAO2, MMP28, C2CD4C, TUBB, TUBB6, ATP2A1, SPMIP2, ZDHHC3, CAPN11, TTYH2, CYP2J2, RPS19, OSGIN2, UNC5A, SECISBP2, PLA2G7, ANKRD40, SMIM10L2A, CAGE1, RPL26, GRHL2, PLEKHG4, PABPC4L, GABRG1, BRDT,
PRC1, NUBPL, CDK4, DUSP16, ZCCHC8, PABPC1L, DNAJC12, ACSL6, TNIK, DPPA4, C1orf216, C1orf159, MEP1B, DEGS2, PDCD6, SYT6, MPP3, ZRSR2, ZNF90, ZNF669, RCAN3, ADGRL1, SMCO4, TARS3, CYP2U1,
CACNB2, METTL26, BRD3OS, VPS72, EIF2B5
